Organism: Homo sapiens
Source: CM4AI KOLF21J CRISPRi Gene Perturbation Atlas, Harmonizome

Up-regulated genes (283):
H2AC4 LMOD2 PCDHGA10 C9orf153 IL6ST ZCCHC12 AGAP9 ELMO3 THTPA PTGDS SVOP SYNDIG1L NPY TPTE2 OR8D4 FLT4 ZBTB17 TMEM106A FANCD2OS MAP3K19 IGSF23 PRKAG2 CIMAP1D RAD21L1 GPX2
LOC124903233 NRTN YEATS2 NOCT EOLA2 DOCK5 AGER NRG2 TMEM134 SMIM24 DUSP15 OLFM3 ZNF202 LBP ADAMTS15 TENT5C RBM46 CCDC152 CFAP418 TFAP2D LOC122539214 TMEM168 ZNF772 PMP22 MEIOB
CIST1 RASSF6 LAT SPATA9 PKP3 KCNA3 CTRB1 CR1 PLEKHN1 KRTAP13-4 PROX1 TMEM204 CYP27B1 CLDN34 BTNL2 BEST1 KBTBD11 MIEF2 CATSPERQ ZNF211 ADAD2 TBC1D8B C2orf78 BAIAP3 H2AC13
C20orf144 L1CAM INTS10 ACTA1 GUCY1A1 FBXL13 ANGPTL4 AADACL3 ZNF658 DMRT1 PRDM6 TIFA WNT5A CALHM2 OTP LURAP1L THNSL2 SLC2A9 SMTNL2 APC2 NXN SLC24A3 MAN2B2 CCDC9B PNMA2
FHAD1 SEMA3G DACT3 OCIAD2 GTF2IRD2B XKRX PELI3 ZNF70 VSIG1 PNMA8C CPB2 PPP1R3E ERCC6 MYL5 PPP1R9B USP27X IL23R ACBD4 TJP3 WDR90 SLC6A9 LRRC75B DNAAF19 NR2C2AP EXOC7
TGFB3 MXRA5 TIGD7 OSBPL5 HRC DOCK10 ADAP1 RDH12 CBLB FOXN4 REEP1 RGS20 SEC14L4 CHL1 AMIGO2 NPIPA5 RHOJ MAFF VPS37D FAM194C MIXL1 ZNF316 CHRNA10 ARHGAP44 MMD2
CFAP47 RAB36 CDX4 TEPSIN KDM3A DNAJC12 SLC24A4 C3orf49 RDH14 SMAD9 MAB21L3 BNIP3L SPATA17 ISOC2 INO80C GDPD3 BATF2 PCDHA8 SIX4 GRHL3 SCFD2 NBPF10 DHX34 APOBEC3C SLC9C2
IGSF6 RHOV PIK3C3 STRA8 MCAM CFAP44 LRRC26 SUN3 CFAP65 IQCC CCDC110 WAS MAP1A CEP19 SLIT1 IER5L GYS2 EHD2 TMCO6 SP3 LY6K SCNN1D PBX3 LTBP3 SLC46A1
ZEB1 CDH6 HIP1R HK1 TMT1B APOLD1 TMPRSS5 KASH5 DDX17 LIMS2 CNNM1 KANK4 OR4D1 NPIPA6 FGF16 KLHL24 TGFB2 ZNF730 DDX60 PPIP5K1 GABRA2 CACNA1H NTSR1 IL1RAPL2 CD101
FBLN7 ADAM12 CCDC183 PAPPA2 SAMD15 MRO VDR TBC1D5 TAC1 NAA20 ZDHHC19 TNFAIP6 ZNF112 SPACA9 PKHD1L1 TBXA2R TLE4 MED12L CNR1 MOG A2M PCDHGB2 SHC4 ERICH5 APAF1
OTOR SULT1C4 CNTN2 TNXB ZNF517 POGLUT3 NRIP2 DIRAS1 GDF5 H3C13 IFNK TSPAN10 INTS15 SMPD1 FCRL5 ZNF221 TNPO3 PCDHAC2 TSGA10IP CIROZ MEIKIN RAP2C RAPGEF3 JAKMIP3 PCBD2
NPIPB11 ZFX GABRR2 TTLL10 SLC22A2 HRK EMP1 CRIP2

Silenced gene: DHX15
